Organism: Mus musculus
Source: Enrichr library RNAseq Automatic GEO Signatures Mouse
Set type: genes differentially expressed between conditions of a GEO RNA-seq study

Up-regulated or higher (250):
Gltp, Hemk1, Snx3, Cdc42bpg, Serinc5, Cpne7, Gm5855, Kcnk1, C1ql3, Ahcyl, Phyh, Syngr2, Gm13740, Nr1d2, Ext2, Itga2, Arhgef26, Gpc6, Adamtsl3, Bst2, Cdc42ep1, Ankrd34c, Sumf2, Tcirg1, Slc35f1,
Scn1b, Gm14150, Svep1, Cbr3, Sel1l3, Tiam2, Capza1-ps1, Uggt2, C4b, Fam131a, Calr3, Eno1b, Zbtb20, Gm16380, Gfpt2, Runx1, Hspb8, Galnt16, Gja1, Lgals3bp, Sorl1, Sh3bp5, Cebpb, Zic2, Ebpl,
Gfra1, Atp6v0c-ps2, Gm12892, Tbc1d23, Itm2c, BC002163, Gstt3, Fbln2, Cbr1, Nptx1, Slc25a22, Vstm4, Tmem143, Gm8210, Inf2, Rps7-ps3, Thrsp, Ier3, Gria1, Glo1-ps, Xk, Kank1, AK157302, Col16a1, Col18a1,
Add3, Pnp, Tub, Setd6, Sema5a, Gstt1, Elavl4, Csdc2, Alad, Gm7862, Cend1, Ift70b, Pxmp4, Mras, Cntn4, Ecrg4, Gabra4, Npepl1, S100a1, Kctd4, Zfp970, Zfp862-ps, Otx1, Arhgef4, Gm28043,
Arx, 2810459M11Rik, Ppm1f, Gpr37l1, Kcnn2, Ankrd29, Fndc3b, Npnt, GM9864, Tspan15, Cln3, Gm10653, Plekhb1, Psmb8, Unc45a, Abhd2, Hsd3b7, Tctn1, Crat, Gprasp2, Cryab, Tmem132b, Piezo1, Gfap, Impdh2-ps,
Errfi1, Ntsr2, Gpd1, Fggy, Arhgap31, Coq8b, Dmpk, Irgm1, Ngrn, Cd9, Shc4, Rps18-ps6, Sod3, Ptgr2, Cdc42ep2, Mamdc2, Chl1, 5730409E04Rik, L3hypdh, Ramp1, Dhx32, Ifi35, Kcnj10, Slc39a11, H2af-ps2,
Pcdhgb8, Ank3, Ifitm2, Gm13394, Acy3, Luzp2, Plcl1, Hdhd3, Ptprn, Slc29a1, Kcnj16, Trim25, Ezr, Dusp5, Atp1b1, Cpd, Eml3, Dmrta2, Gpr146, Tst, Nid2, Kitl, Mcc, Tap2, Pllp,
Tuba1c, Lpin1, Bag3, Cox18, Gm10709, Slc16a1, Pdf, Galnt2, Ak5, Sgk1, Gm4353, Tgfbr2, Irx3, Parp9, Slc4a4, Tspan7, Egr4, Glns-ps1, Dhrs11, Camk1, Bcat2, Hddc3, Pim2, Gm8615, Gm13841,
Vasn, Anxa6, Acot11, Nebl, Hyal1, Slc6a9, Mgll, Aldh1b1, Rasgrp1, Igfbp4, Gm15459, Mro, Gem, H2-T5, Tspan5, Gm5436, Garem1, Mttp, Emp2, Vwa1, Emc9, Btbd6, H2-T10, Zcchc18, Ca2,
Tfap2c, Dera, D2hgdh, Stk32a, Jup, Col4a6, Dnajc4, Naglu, Chchd10, Gm7729, Nr2e1, Rapgef4, Bscl2, Acp6, Ctsh, Rps2-ps10, Dbndd2, Zdhhc24, Scrg1, Pde2a, Gabrb1, Capn5, Maf, Disp2, Dhrs4

Down-regulated or lower (250):
3110021N24RIK, A2m, Dcc, Abcd2, Adamts3, Adamts1, Ahcy, AI593442, Amer1, Amot, Aste1, Atp6v0c, B3gnt5, Bach2, BC085271, Bcar3, Bcl11a, Bcl11b, Bfsp2, Brinp3, Btbd8, C77370, Ca10, Cacfd1, Hpca,
Cacna2d2, Cap2, Capza1, Casq1, Cavin3, Ccnjl, Cd24a, Cd93, Cdon, Chst15, CK137956, Clstn2, Cntfr, Cntnap4, Col19a1, Col26a1, Col5a2, Cpne1, Cpne8, Creb3l1, Csmd2, Csrp1, Cxcr4, Cxxc1, D430041D05Rik,
Dach1, Dact1, Dchs1, Dchs2, Dcx, Dennd2b, Dpyd, Dpysl5, Dst, Dusp10, Dusp16, Dusp23, Eif3j1, Elavl2, Elfn1, Epb41l3, Ephb2, Ephb6, Epop, Erbb2, Esrrb, Eva1c, Fam131b, Fat3, Fbl-ps2,
Fbln1, Fbn2, Filip1, Flnb, Flrt3, Fndc3c1, Fstl1, FUT10, Gap43, Gdf15, Gjc1, Gjc3, Gli3, Gm10146, Gm10284, Gm11942, Gm12513, Gm12537, Gm13136, Gm4217, Gm5787, Gpank1, Grb10, Grik3, Gtf3a,
H1f5, H2-T22, H2ac19, H2ac20, H2ac21, H2ac25, H2ac4, H2bc21, H3c1, H3c15, H3c7, H3c8, H4c2, H4c3, Hecw2, Hjurp, Hmcn1, Hs6st2, Hspa9-ps1, Hydin, Igf2bp2, Igsf21, Insc, Iqgap1, Itga4,
Jcad, Kcnf1, Elk3, Kifc1, Lama1, Ldb2, Lpar4, Lrrk1, Ly6e, Macf1, Manba, Ebf3, Marchf1, Mcub, Metap1d, Mettl23, Mfap2, Mfng, Miga1, Mkrn3, Msantd2, Mxd3, Mycn, Myh10, Mylk,
Myo7a, Nap1l3, Ncapd2, Nefm, Nes, Neurod1, Nkd1, Nlrx1, Npr1, Nrn1, Nrp2, Nup35, Nxph1, Olfml3, Otud7a, Pbx4, Pcdh19, Pcdhb14, Pdcd7, Pdzrn3, Pla2g12a, Plagl1, Plppr5, Pmaip1, Polr1d,
Pop4, Ppp1r9a, Prrx1, Pstpip2, Ptprt, Ptpru, Pxn, Rab26, Rab3b, Rad51ap1, Rasl11b, Rassf3, Rbpms2, Rcan2, Rhoj, Rimkla, Rims4, Rnasel, Rnf122, Rnf225, Rnps1, Robo1, Ror2, Rpl29, Rps18-ps3,
Rps2, Rps6ka6, S100a10, Samd4, Satb2, Sema5b, Sfrp2, Sfrp4, Six3, Slit1, Slitrk1, Snapc1, Sox11, Spata13, Sptbn1, Sptbn2, St6gal2, Stmn4, Sugp2, Syn3, Syne2, Syt4, Tagln2, Tead2, Tenm2,
Tenm3, Tmem178, Tmem200a, Tmem72, Tmtc2, Tox3, Traip, Trmt9b, Trp53i11, Tti2, Tusc1, Ube2ql1, Ugt8a, Unc5a, Utrn, Yae1d1, Zbed4, Zbed6, Zfp105, Zfp2, Zfp711, Zfp968-ps, Zfpm2, Zic1, Zyx

Gene set: Validation Gpd1 Glioblastoma Ribosome GSE110866 1
Study: GSE110866
